PHTF1
Homo sapiens, Harmonizome dataset CM4AI KOLF21J CRISPRi Gene Perturbation Atlas

putative homeodomain transcription factor 1.  (NCBI Entrez Gene Database, 10745)

Set type: gene perturbation
Association: gene-gene perturbation associations by differential expression of gene A following perturbation of gene B
Measurement: gene expression by RNA-seq

Increased expression (216):
RLBP1 CARD16 OR8A1 ANKRD22 OR51A7 CYP2E1 NANOS3 CX3CL1 TMEM176A TEX13B SLC6A4 ASB15 DNAJC5B HHEX FLG FPR3 HBA2 SLC22A16 INHBC CD93 NAPSA DNAJC5G ZEB2 MGAM2 PON1
TRPV6 F7 GUCY2F RGPD3 SMIM5 CD69 CRH FABP12 SPINK14 FAM228A MFAP5 NEU4 PDYN PCDHB9 SOX14 CLEC19A OR10A2 OR10A3 AADACL4 MBD3L3 MUSK LRRC63 TMEM276-ZFTRAF1 ASDURF NIBAN3
HAO2 GPX5 FRG2C SMLR1 APOBEC3H LY6K ABCA9 TMEM275 GUCY1A1 CCN5 H2BK1 CFAP97D2 GLYATL1B IHO1 CPHXL NFILZ SPATA46 CABCOCO1 CCDC198 ABCA8 GATA3 CSAG2 MSX2 C3orf80 IL31RA
OR7C1 CHRD LOC124901449 NXPE1 MAGEB3 CFAP99 CXCL12 CXCL16 NT5C3A CNTN6 DLK2 GPR85 PIWIL3 INSRR MYOC LSP1 CREB3L3 ARHGEF38 FOXD1 MLC1 ENDOU AKR1B15 LRTM2 EHF UBQLNL
ADGRA1 RETNLB KRT222 KLHL41 APOF NGB MMP1 PIK3C2G PSORS1C1 MAPK11 TOPAZ1 PRSS57 DUOX2 SMIM22 PMP2 DRD2 SHISA8 VWA3A PHGR1 KCNA2 EOMES TMEM255A PECR LRRC24 LY6G6C
OR52N5 OR52N4 PSG8 STIP1 PPP1R14D P2RX3 TTC16 TEX12 PTPN22 ARL13A ZC3H12D PIP CTSS ART1 LAMP5 CETP LPO NLRP6 GALR3 APOA5 C2orf78 IRX5 ANKRD30B SPACA3 ABCA6
ISLR2 CD34 RNASE6 TDO2 GPR179 MMEL1 HES2 CIB3 LBX2 IFNK BFSP2 PRDM16 CAPS KCNK15 BMP3 ZPLD1 FAM234A USP50 RNF145 PDE6B UTP6 CACNG2 INPP4A METTL25B IVD
TAF3 ICA1 NXPE2 BTLA RPRML SDSL ADCY4 MEIS1 GSTT2 BMAL1 PPAN SLC27A5 FSIP1 U2AF2 CHMP3 SETD1A PSMB10 GPCPD1 MITF HK1 MED15 ETV7 ZNF285 ZFAND4 ASCC1
ZC3HAV1L TRNT1 KCNMB3 SEZ6 AGPS DENND2A LRCH1 ZNF687 ATG5 CAMK1 PCK2 S1PR3 RAB11FIP3 NAE1 PNMA2 FAM194C

Decreased expression (110):
- UBE2U (ubiquitin conjugating enzyme E2 U)
- SOX4 (SRY-box transcription factor 4)
- TMEM86A (transmembrane protein 86A)
- ABCA13 (ATP binding cassette subfamily A member 13)
- HRH1 (histamine receptor H1)
- KLHL35 (kelch like family member 35)
- ZNF98 (zinc finger protein 98)
- MAGEB17 (MAGE family member B17)
- LRRC32 (leucine rich repeat containing 32)
- HRH2 (histamine receptor H2)
- DMP1 (dentin matrix acidic phosphoprotein 1)
- TLE6 (TLE family member 6, subcortical maternal complex member)
- CSTL1 (cystatin like 1)
- IFITM10 (interferon induced transmembrane protein 10)
- ADRB2 (adrenoceptor beta 2)
- CACNG1 (calcium voltage-gated channel auxiliary subunit gamma 1)
- ESRRB (estrogen related receptor beta)
- KCNJ4 (potassium inwardly rectifying channel subfamily J member 4)
- TRDN (triadin)
- FOXJ1 (forkhead box J1)
- SLC25A45 (solute carrier family 25 member 45)
- B3GNT4 (UDP-GlcNAc:betaGal beta-1,3-N-acetylglucosaminyltransferase 4)
- EMCN (endomucin)
- EBI3 (Epstein-Barr virus induced 3)
- GRM2 (glutamate metabotropic receptor 2)
- RPL13A (ribosomal protein L13a)
- TMEM236 (transmembrane protein 236)
- P2RY11 (purinergic receptor P2Y11)
- SELENOF (selenoprotein F)
- LY6L (lymphocyte antigen 6 family member L)
- SCNN1D (sodium channel epithelial 1 subunit delta)
- ZDHHC24 (zDHHC palmitoyltransferase 24)
- MUC20 (mucin 20, cell surface associated)
- KCNA7 (potassium voltage-gated channel subfamily A member 7)
- H2BC13 (H2B clustered histone 13)
- TPPP3 (tubulin polymerization promoting protein family member 3)
- CATSPERZ (catsper channel auxiliary subunit zeta)
- FOXN4 (forkhead box N4)
- F11 (coagulation factor XI)
- SQOR (sulfide quinone oxidoreductase)
- LOC124903233 (uncharacterized LOC124903233)
- LYPD5 (LY6/PLAUR domain containing 5)
- SAMD15 (sterile alpha motif domain containing 15)
- ERICH6B (glutamate rich 6B)
- RAD51C (RAD51 paralog C)
- OOSP1 (oocyte secreted protein 1)
- TMPPE (transmembrane protein with metallophosphoesterase domain)
- PGM1 (phosphoglucomutase 1)
- ARG1 (arginase 1)
- GRM4 (glutamate metabotropic receptor 4)
- TTC21A (tetratricopeptide repeat domain 21A)
- RPL23 (ribosomal protein L23)
- F2RL2 (coagulation factor II thrombin receptor like 2)
- PRRT1 (proline rich transmembrane protein 1)
- C1R (complement C1r)
- CCM2L (CCM2 like scaffold protein)
- HNRNPL (heterogeneous nuclear ribonucleoprotein L)
- SCAMP2 (secretory carrier membrane protein 2)
- EAF1 (ELL associated factor 1)
- COIL (coilin)
- UST (uronyl 2-sulfotransferase)
- MMP14 (matrix metallopeptidase 14)
- UBXN6 (UBX domain protein 6)
- DAPK1 (death associated protein kinase 1)
- ERV3-1-ZNF117 (ERV3-1-ZNF117 readthrough)
- EFCAB7 (EF-hand calcium binding domain 7)
- ZNF572 (zinc finger protein 572)
- SNX18 (sorting nexin 18)
- RAD17 (RAD17 checkpoint clamp loader component)
- ITPRID2 (ITPR interacting domain containing 2)
- DCAF7 (DDB1 and CUL4 associated factor 7)
- PYROXD1 (pyridine nucleotide-disulphide oxidoreductase domain 1)
- C12orf76 (chromosome 12 open reading frame 76)
- PCNT (pericentrin)
- SIX5 (SIX homeobox 5)
- MFGE8 (milk fat globule EGF and factor V/VIII domain containing)
- MOB3B (MOB kinase activator 3B)
- TBC1D25 (TBC1 domain family member 25)
- SRFBP1 (serum response factor binding protein 1)
- FER (FER tyrosine kinase)
- ADORA1 (adenosine A1 receptor)
- CROCC (ciliary rootlet coiled-coil, rootletin)
- GPR20 (G protein-coupled receptor 20)
- ECEL1 (endothelin converting enzyme like 1)
- ACTR6 (actin related protein 6)
- NAV2 (neuron navigator 2)
- EBPL (EBP like)
- PIGN (phosphatidylinositol glycan anchor biosynthesis class N)
- EIF4G3 (eukaryotic translation initiation factor 4 gamma 3)
- PCBP1 (poly(rC) binding protein 1)
- GPRIN2 (G protein regulated inducer of neurite outgrowth 2)
- ADPRHL1 (ADP-ribosylhydrolase like 1)
- POU6F1 (POU class 6 homeobox 1)
- LAMP1 (lysosome associated membrane protein 1)
- R3HDM2 (R3H domain containing 2)
- BGLAP (bone gamma-carboxyglutamate protein)
- CACNG8 (calcium voltage-gated channel auxiliary subunit gamma 8)
- KIAA1549L (KIAA1549 like)
- AGAP4 (ArfGAP with GTPase domain, ankyrin repeat and PH domain 4)
- PCTP (phosphatidylcholine transfer protein)
- SRP54 (signal recognition particle 54)
- ABHD4 (abhydrolase domain containing 4, N-acyl phospholipase B)
- TMED8 (transmembrane p24 trafficking protein family member 8)
- KCTD12 (potassium channel tetramerization domain containing 12)
- UROS (uroporphyrinogen III synthase)
- DEPDC7 (DEP domain containing 7)
- CHST2 (carbohydrate sulfotransferase 2)
- GPC2 (glypican 2)
- TUNAR (transmembrane neural differentiation associated intracellular calcium regulator)
- PIGG (phosphatidylinositol glycan anchor biosynthesis class G (EMM blood group))
